Gene set: CAMK1G
Species: Homo sapiens
Database: Harmonizome dataset LINCS L1000 CMAP CRISPR Knockout Consensus Signatures
Description: calcium/calmodulin-dependent protein kinase IG. This gene encodes a protein similar to calcium/calmodulin dependent protein kinase, however, its exact function is not known. [provided by RefSeq, Jul 2008] (NCBI Entrez Gene Database, 57172)
Link: https://ncbi.nlm.nih.gov/gene/57172
Set type: gene perturbation
Association: gene-gene associations by differential expression of gene A following perturbation of gene B
Measurement: gene expression by L1000 assay

Increased expression (248):
ENPP2, TXNDC9, XIC, MAP7, CPA3, STK26, BAG2, CTNNAL1, TPSAB1, DCUN1D4, TPBG, FUT8, HEPH, PDCD10, GUSBP3, AOC1, CLC, HSPA2, SLC38A1, PMP22, SYT1, RSL24D1, RNASE1, TNFAIP8, HOXB6,
EGR1, CA12, CXCL3, RHOB, RAB32, DST, ARID4B, GATA6, TFF3, H2BC12, AMIGO2, H2BC9, HPGD, PAWR, TSPAN13, CHGB, SGPP1, ALCAM, ELANE, TPD52L1, H2BC5, TLK2, BAZ2B, PGAM1, PLOD2,
GGPS1, GAB2, SELENOP, PFDN4, NAT1, EIF2S3, TENT5A, COMMD8, TOB1, SLC3A1, TGFBR3, AP3S1, ITPRID2, PPIC, SMC1A, AREG, LIMA1, SPAG9, RAB9A, HOXB7, CCNB1, IL1A, VCAM1, CXCL14, PLAGL1,
DNAJB9, GULP1, WT1, NECTIN3, KIF2A, RCAN2, AKR1C3, FEM1C, CENPU, MATN2, PKP2, CFD, AIM2, BTG1, HOXA10, MS4A3, CTSG, SCAF11, ASPA, SEPTIN11, CTSZ, KLF10, ZNF652, TIMM9, PPP1R12A,
TMEM131, TAF9, IGHMBP2, ITFG1, C21orf91, LUC7L3, UGT8, FRS2, WSB1, ZNF586, PPA2, BANK1, KRT20, CA2, PPM1D, PWP1, AZF1, PTBP3, KDM6A, COMP, SULT1C2, H2AC6, REV1, PTGDS, ZCCHC10,
ZFC3H1, SATB2, CEP170, SCGB1D2, PLIN2, CDH17, PTER, SLC25A24, FSTL3, HSPB8, INSL3, H2AC8, MFAP4, SBNO1, TSLIG2, CDH11, CPT1A, IL13RA2, CTH, CKS2, COPS2, CLIC4, HNRNPL, LPAR1, DMTF1,
MFAP5, TMEM126B, IGFBP6, P2RY14, FA2H, EIF5B, TLE4, HEATR1, N4BP1, GRSF1, ZNF165, CDKN3, CNOT4, ENPP4, HILPDA, ELN, STK17A, MS4A1, RIT1, HSDL2, NAV3, TARS1, EGLN3, IL7R, FNDC3B,
BLZF1, ACE2, ETNK1, UBE2E1, NDNF, CCDC59, CBX1, ANXA3, ANGPTL4, FOXD1, MYRF, S100P, TRIM2, TASOR2, HSPA13, ST18, SLC3A2, MBNL2, CHD9, SH3BGRL, KIN, EIF1B, ADM, JUNB, HOXC6,
DARS1, BASP1, TBCA, FASTKD3, CCNG2, EMX2, PRKACB, CDK17, GRIA2, HTATIP2, SAR1B, ZNF518A, LIPT1, ZEB2, FRYL, TMEM267, FKBP11, DYNC1LI1, CD22, ARPP19, ACKR3, NPTN, GPR88, KLF7, ASNS,
DKK1, CDC42EP3, SLC16A1, RPAP3, MAPK6, TENM3, CLDND1, COL14A1, USP3, RAB33A, UPF2, FBXL12, LAMP5, UVRAG, CHIC2, P4HA1, SLC35F2, TCF4, MAP1A, TOX3, COXFA4L2, INSM1, MRPL22

Decreased expression (250):
RPS4Y1 KRT15 F3 TM4SF1 GABRP A2M GNAS KRT5 RARRES1 MMP7 FABP7 XPO7 C3 SERPINA1 KDM5D NAV2 HLA-DQA1 SERPINA3 MYH10 ALB IKBKE VNN1 ATP6V0E2 TRIM29 EPAS1
TACSTD2 LCP1 CX3CL1 MSMB MT1E RGCC PSCA APOA2 FN1 CFI GIMAP4 PEG10 CXADR CDH1 ARHGDIB EIF1AY MAN1C1 CYP4B1 ZNF185 CFB LDLRAD4 SAA4 SPARC FGG AHSG
ITIH2 ATP2A2 SFRP1 MUC16 GLUL PKIA KRT13 DLK1 CCN2 SERPINA5 NSDHL SLC6A14 COBL KRT17 ACAT2 GPX3 TAPBP MAL MXRA5 HEY1 ST6GAL1 ABHD2 HOPX RIPK4 ABLIM1
SOX10 KRT14 APOB ID1 MT1X CHI3L1 HAMP PGD CP PLAAT4 COPS7A BAG3 ANOS1 IFRD2 AZGP1 MGP HLA-B ALDH5A1 KAZN DEFB1 NPY IL1RN LPAR6 MSLN CD93
FMO2 MUC4 ARHGEF6 APOC2 SIRT3 PDE4B MEF2C ATP1A1 FGFR3 PTN ARID4A SDC1 CHST15 EMP1 GIMAP6 PLPBP CTSB CHI3L2 COL1A2 AKAP1 RFTN1 PEG3 SLC2A10 GPX1 VTCN1
STC1 PNMA8A SYNM PALMD PLLP ARG2 LMO2 PADI2 PDE8B PHLDA1 GBP2 KRT7 FCGBP CRISP3 F5 ACP3 ACAA1 PODXL NES PROM1 TMT1A SV2A APOL2 NRN1 CES1
SLPI COL6A3 CD74 DCXR PKP1 BBOX1 IFITM3 CD9 IDH2 DDX3Y PSMB8 DEPP1 SPOCK2 BLTP2 APOH ASPN MAOB MIA SORD CAST DHCR24 CAMK2N1 SUN1 MUC5AC ETFB
STOM TAL1 CROCCP2 DENND2B ANPEP DKK3 DUOX1 MXRA7 LGMN BCAP31 MTUS1 MT1HL1 PPM1F MB PRKAR2B LRRC47 COL2A1 ORM1 ACTG2 MSMO1 CASP10 KRT19 TBX3 S100A14 CSGALNACT1
SORBS2 HMGA1 HLA-F INAVA SAMD4A ASGR1 AKR1A1 RARRES2 SH2B3 MT1G STEAP3 PCYOX1L MME PRKCA PSMB9 SIK1 XPNPEP1 FGA KCNJ16 SECTM1 AFP ANG ECM1 DPYD NPTXR
CXCL9 MT1F ELOVL2 CELSR2 EIF5A DHDDS MT1H LAPTM5 CXCL12 CNN3 SMCO4 RAI14 BEX4 RFC5 ASB13 TLR5 IFI16 MCM4 BTN3A2 PAH RNASET2 SH3TC1 OAT EPRS1 ST3GAL6
